IFIT1
Homo sapiens, Harmonizome dataset LINCS L1000 CMAP CRISPR Knockout Consensus Signatures

interferon-induced protein with tetratricopeptide repeats 1. This gene encodes a protein containing tetratricopeptide repeats that was originally identified as induced upon treatment with interferon. The encoded protein may inhibit viral replication and translational initiation. This gene is located in a cluster on chromosome 10 with five other closely related genes. There is a pseudogene for this gene on chromosome 13. Alternatively spliced transcript variants encoding multiple isoforms have been observed. [provided by RefSeq, Aug 2012] (NCBI Entrez Gene Database, 3434)

Link: https://ncbi.nlm.nih.gov/gene/3434
Set type: gene perturbation
Association: gene-gene associations by differential expression of gene A following perturbation of gene B
Measurement: gene expression by L1000 assay

Increased expression (249):
RPS4Y1, NHS, HS2ST1, IFI44L, CD36, BST2, ADO, PEG3, FABP4, TXLNA, CPVL, C7, MAF, HNMT, IFI44, AQP3, IFI6, CXCL14, MX2, MMD, LYPD1, DPYSL2, PLCB1, BCHE, ENC1,
CDC42EP3, TYRP1, MARCKSL1, GOLGA8A, ATXN1, SH3BGRL, PLN, DPYD, APOA1, BMI1, DMD, PNMA1, MEIS2, TFPI, PBX1, PDZRN3, RNPS1, TMX1, GPM6A, LMO2, MEIS1, PRKCA, NAV2, MAPK6, AKR1C3,
ROBO1, APOB, ADGRL2, CNN3, PLAT, GATM, ST3GAL6, ACTG2, BARD1, DMXL2, MAGEA3, ZNF512B, PDGFRA, STXBP2, LAPTM4B, FGF13, ANXA5, BMPR1A, WDR12, CST1, KCTD12, SPART, HMGCS1, SLC37A4, NID1,
MX1, FADS1, DLK1, ANK2, MUC16, MSMO1, IARS2, PEG10, NR2F1, CALML5, NACC2, DNAJA3, IFIT1, ZEB1, RAPSN, ANO10, CYP4B1, DIPK1A, NFIB, UBE2E3, TMED5, DACH1, COL4A5, SNCA, AHR,
RAI2, ACSL5, TSPAN4, ATP2A2, SUPT16H, MRTFB, HIPK1, SVIL, ENO2, SGMS1, PIPOX, IGF1, USP7, GPC3, TACSTD2, TMPRSS4, RRS1, ZWINT, POGLUT2, FERMT2, AP1S2, CDH2, RGL1, TYR, IL6ST,
PMS1, SELENOP, AFP, CPS1, NOTCH2NLA, ANPEP, FUBP1, CDC7, ISG15, VANGL1, MN1, CLEC7A, NUSAP1, PAH, CADPS2, NELL1, F2R, TMC5, CCNE2, ZFPM2, PMEL, MGAT2, ZNF267, THBS1, C1orf115,
APOH, PIP4K2A, TOX3, SSBP2, SUB1, LRRC8B, PRKD3, OAS1, TFDP1, G3BP2, DNMT3A, SLC7A7, DOCK4, AASDHPPT, PRDX3, TNIK, REC8, ANKRD46, KDM5D, SEC23A, KIF14, AGRN, RPS5, FCN1, EXTL2,
ASGR2, CST4, SRRM1, WDR37, MSANTD2, GREB1, GNAS, BAZ1A, ZDHHC6, THAP12, NUP107, CRIP1, KRT2, EVI2A, GLOD4, SEMA3C, CD302, APEX1, HEY1, CD200, SUCLG2, GAD1, MYH11, SOX9, WT1,
NQO2, PKM, ARHGAP12, COLEC11, MST1, LGALS2, EPAS1, MEF2C, ACADM, MDK, UCP2, CCNL2, TSPYL5, SYNM, TLR4, APOA2, PTGER3, POLD3, CHSY1, PDGFC, POLE2, LRIG1, SMYD2, BTBD1, SAXO6,
KYNU, DEGS1, MOXD1, DAXX, SIKE1, IRF9, PPT1, TRMT5, SLC25A15, SRGN, SCAND1, KRT8, CHD1L, PNN, SHLD2, EMP3, PNPLA3, RPA3, ECT2, CROCCP2, ABCB6, DEFA5, HMGN2, ADH5

Decreased expression (250):
CHAC1, HSPB1, MAP7, HERPUD1, SFRP4, ALDH1A1, NDRG1, XIC, ASNS, FIS1, MALL, INHBA, GPRC5A, TSPAN13, NUDT9, CAPG, RABAC1, MT1X, TFF1, MT1E, CA12, MMP12, TXNIP, ASS1, DSTN,
TCTA, COMP, AOC1, HLA-DQA1, FBXO11, CRYAB, SERPING1, SIRT3, AK1, BPGM, CDH1, AREG, TMEM176B, MXRA7, CEACAM7, TPD52L1, HSPA1A, BMP2, CEMIP, PLAU, KLK10, XPO7, IGLL1, CD38, P2RX5,
MET, IGFBP6, GALNT3, GSTP1, DSG3, CD177, PERP, PTHLH, BLNK, IRF6, RETREG1, IFITM1, CCN2, MZB1, FOXD1, NNMT, AEBP1, PXDN, FTH1, IGSF1, VAMP5, FGFBP1, PDLIM1, ANXA1, CAV1,
IL32, GABRP, TFF3, PRF1, MT1G, GNLY, CST7, BTG1, INSM1, DEPTOR, CEACAM5, TAX1BP3, DEPP1, GZMB, FABP5, CACNA1A, CLIC3, SAT1, KRT14, RHOB, DSP, ZBED2, SOD2, KLF5, MT1M,
CPA3, QDPR, ATF3, TCL1A, POU2AF1, FXYD5, TSPAN1, TM9SF3, KRT17, PLS3, ADM, ALOX5AP, RND3, LSM5, CYP27B1, CD81, MT1HL1, SCNN1A, TTC39A, PCSK1, KLRK1, BANK1, LITAF, MT1F, CALCOCO2,
CHI3L1, MMP9, CGA, CTSE, ADIRF, ENPP2, POLR2I, NRIP3, CLTB, BUD31, NID2, TSPO, SLAMF7, CRYBG1, UGT8, FGFR1, CYB5R2, MT1H, XYLT1, SLC2A1, MEOX2, MKNK2, CEBPG, WARS1, IL33R,
CACNA2D2, TIMM22, RRBP1, COX7A1, EPS8L2, MLXIP, SLC2A5, CXCL13, KRT19, SSR4, TMBIM1, GALNT12, APOBEC3B, COXFA4L2, KRT20, DDIT3, LRRC15, BIK, CTSB, SPRR3, BUD23, MGST3, TG, IGFBP2, GAS6,
CD9, ZFAND5, ESRP1, EPCAM, CD151, TBCA, VPREB3, SEC62, CLDN7, NRCAM, AZGP1, SRPX2, ETHE1, POLR2J, C1S, CAMK2N1, ARHGAP44, SPINT2, PTGDR, TCF7L1, MYOF, MMP1, HSPA6, SERPINB5, PDAP1,
CLCA4, LTF, ZMYND8, CD79B, VAMP8, TRAPPC3, CA4, STK39, NANS, PRDX1, FOXO1, CASP2, RAB40B, EDF1, PRR5, SH3YL1, ERAP2, PTPRK, TFPI2, GRK5, ACD, MS4A1, RRAS, GPNMB, MAP1A,
CCNG2, CAV2, SH3BGRL3, ZNHIT1, JUP, S100A11, PSMG2, TARP, IL1A, MCTP2, PI3, ASCL1, EXT2, ISG20, CALB1, YIPF3, CD8A, LGALS4, CAVIN1, FGF1, CD79A, GJB3, RFTN1, LTBP2, COPS6
